CPC008 MCF7 6H-BRD-K92158425-10.0
Homo sapiens, Enrichr library LINCS L1000 Chem Pert

Set type: genes differentially expressed after treatment with a drug or compound
Resource: https://clue.io/

Up-regulated or higher (79):
PTPRF, NET1, MLN, TP53AIP1, ASB4, TGM2, ALPK1, ARL4C, CD82, C11orf71, BTD, CLU, ENSA, HEBP1, ADCK2, IFI44L, AP1M2, ATXN2L, BNC2, TAPBPL, AHCYL2, ITIH4, BLTP1, CPSF7, ACOX1,
G3BP2, IFT81, CARMIL1, LAMB4, GTF2E2, NR3C1, TANK, CD40, ADCY9, CAPZA2, AGER, NR4A3, ASAP3, PVR, CALM1, ETF1, BRD4, PRCP, DPT, AURKA, MIA2, IGFALS, KNL1, HBB, MTCL1,
TM9SF1, NR2E3, CYBB, CHN2, TM4SF1, DICER1, DLEC1, LEPR, ASAP2, CEP68, PDIA5, CBLB, CLOCK, CYP1A2, COLGALT2, COPZ1, ACAA2, EID1, CCHCR1, DPM2, CCDC59, DIPK2B, TBC1D1, IGF2R, CMAS,
ADAM17, BPESC1, ATXN10, OR10J1

Down-regulated or lower (59):
AAK1, ABCC8, ABLIM1, ADAMTS8, AGK, ALDOC, AMDHD2, ANGPTL2, AQP1, ARG2, ARHGAP32, ARSD, ATG12, AURKB, BABAM2, BAG4, C3, CALM1, CD3G, CD6, CDC25B, COL4A3, CTRL, CYLD, CYP3A43,
DSG2, EED, EGFR, FASN, FSCN1, GOSR1, HNRNPDL, HROB, IGHM, JADE2, JMJD6, JPT2, KLF9, KLHL21, KRT8P12, LMO4, MMP1, NNT, NOSIP, NRG1, NUP93, NUSAP1, OSGIN1, PAN2, PHGDH,
PPIL2, RXYLT1, STAT5B, TMCO1, TMEM97, TRMT5, USP14, XPNPEP1, ZNF586
